Organism: Homo sapiens
Source: Harmonizome dataset LINCS L1000 CMAP Chemical Perturbation Consensus Signatures
Set type: small molecule perturbation
Association: gene-small molecule associations by differential expression of gene following small molecule perturbation
Measurement: gene expression by L1000 assay

Increased expression (1):
KCTD5

Decreased expression (1):
TCEA2

Set: SA-1456625
